CPC003 VCAP 24H-nonoxynol-9-10.0
Homo sapiens, Enrichr library LINCS L1000 Chem Pert

Set type: genes differentially expressed after treatment with a drug or compound
Resource: https://clue.io/

Up-regulated or higher (116):
- AAK1 (AP2 associated kinase 1)
- ABCB6 (ATP binding cassette subfamily B member 6 (LAN blood group))
- ADCY2 (adenylate cyclase 2)
- ADGRB1 (adhesion G protein-coupled receptor B1)
- ADH5 (alcohol dehydrogenase 5 (class III), chi polypeptide)
- AFF1 (ALF transcription elongation factor 1)
- AGL (amylo-alpha-1,6-glucosidase and 4-alpha-glucanotransferase)
- AK2 (adenylate kinase 2)
- AKT1 (AKT serine/threonine kinase 1)
- AKT3 (AKT serine/threonine kinase 3)
- ALDH3B1 (aldehyde dehydrogenase 3 family member B1)
- ALMS1 (ALMS1 centrosome and basal body associated protein)
- ALOX5AP (arachidonate 5-lipoxygenase activating protein)
- AMACR (alpha-methylacyl-CoA racemase)
- ANK2 (ankyrin 2)
- ANKRD49 (ankyrin repeat domain 49)
- ANP32A (acidic nuclear phosphoprotein 32 family member A)
- ARG1 (arginase 1)
- ARID5A (AT-rich interaction domain 5A)
- ARL6IP4 (ARF like GTPase 6 interacting protein 4)
- ARTN (artemin)
- ASB4 (ankyrin repeat and SOCS box containing 4)
- ASMT (acetylserotonin O-methyltransferase)
- ASRGL1 (asparaginase and isoaspartyl peptidase 1)
- ASS1 (argininosuccinate synthase 1)
- ATF4 (activating transcription factor 4)
- AURKA (aurora kinase A)
- B4GALT1 (beta-1,4-galactosyltransferase 1)
- BAHD1 (bromo adjacent homology domain containing 1)
- BLVRA (biliverdin reductase A)
- BTF3P11 (basic transcription factor 3 pseudogene 11)
- BTN3A2 (butyrophilin subfamily 3 member A2)
- BUB1 (BUB1 mitotic checkpoint serine/threonine kinase)
- C2CD2L (C2CD2 like)
- C2CD5 (C2 calcium dependent domain containing 5)
- C6orf62 (chromosome 6 open reading frame 62)
- CASP10 (caspase 10)
- CBLL1 (Cbl proto-oncogene like 1)
- CCKAR (cholecystokinin A receptor)
- CD33 (CD33 molecule)
- CD40 (CD40 molecule)
- CDHR1 (cadherin related family member 1)
- CDKN2D (cyclin dependent kinase inhibitor 2D)
- CLN5 (CLN5 lysosomal BMP synthase)
- COL8A2 (collagen type VIII alpha 2 chain)
- CPA4 (carboxypeptidase A4)
- CPNE6 (copine 6)
- CRBN (cereblon)
- CYP2W1 (cytochrome P450 family 2 subfamily W member 1)
- DBP (D-box binding PAR bZIP transcription factor)
- DCTN5 (dynactin subunit 5)
- DDX60 (DExD/H-box helicase 60)
- DPF2 (double PHD fingers 2)
- DRD2 (dopamine receptor D2)
- DUOX2 (dual oxidase 2)
- DYNC2LI1 (dynein cytoplasmic 2 light intermediate chain 1)
- EIF1AX (eukaryotic translation initiation factor 1A X-linked)
- ELOC (elongin C)
- ENOX2 (ecto-NOX disulfide-thiol exchanger 2)
- EP400 (E1A binding protein p400)
- EPOR (erythropoietin receptor)
- ERAP1 (endoplasmic reticulum aminopeptidase 1)
- ERG (ETS transcription factor ERG)
- ERG28 (ergosterol biosynthesis 28 homolog)
- ERLIN1 (ER lipid raft associated 1)
- ERVMER34-1 (endogenous retrovirus group MER34 member 1, envelope)
- EZR (ezrin)
- FGA (fibrinogen alpha chain)
- FGF8 (fibroblast growth factor 8)
- FLNA (filamin A)
- FLT1 (fms related receptor tyrosine kinase 1)
- FOXG1 (forkhead box G1)
- GABRA4 (gamma-aminobutyric acid type A receptor subunit alpha4)
- GABRP (gamma-aminobutyric acid type A receptor subunit pi)
- GNG11 (G protein subunit gamma 11)
- GORASP2 (golgi reassembly stacking protein 2)
- GPAA1 (glycosylphosphatidylinositol anchor attachment 1)
- GPATCH8 (G-patch domain containing 8)
- GPD2 (glycerol-3-phosphate dehydrogenase 2)
- GPRASP3 (G protein-coupled receptor associated sorting protein family member 3)
- GREM2 (gremlin 2, DAN family BMP antagonist)
- GRID2 (glutamate ionotropic receptor delta type subunit 2)
- GTF2A2 (general transcription factor IIA subunit 2)
- HAB1
- HADHA (hydroxyacyl-CoA dehydrogenase trifunctional multienzyme complex subunit alpha)
- HESX1 (HESX homeobox 1)
- HSD17B11 (hydroxysteroid 17-beta dehydrogenase 11)
- HTRA1 (HtrA serine peptidase 1)
- IGHM (immunoglobulin heavy constant mu)
- ILK (integrin linked kinase)
- ITGA8 (integrin subunit alpha 8)
- JUN (Jun proto-oncogene, AP-1 transcription factor subunit)
- KCNJ5 (potassium inwardly rectifying channel subfamily J member 5)
- KCNQ1 (potassium voltage-gated channel subfamily Q member 1)
- MNAT1 (MNAT1 component of CDK activating kinase)
- MOK (MOK protein kinase)
- NPR2 (natriuretic peptide receptor 2)
- NPRL3 (NPR3 like, GATOR1 complex subunit)
- OPLAH (5-oxoprolinase, ATP-hydrolysing)
- PSEN1 (presenilin 1)
- RBM15B (RNA binding motif protein 15B)
- RHOV (ras homolog family member V)
- RPL31 (ribosomal protein L31)
- RRP8 (ribosomal RNA processing 8)
- SGF29 (SAGA complex associated factor 29)
- SHC1 (SHC adaptor protein 1)
- SLC27A3 (solute carrier family 27 member 3)
- SNCA (synuclein alpha)
- SOX11 (SRY-box transcription factor 11)
- SPICE1 (spindle and centriole associated protein 1)
- SPINK2 (serine peptidase inhibitor Kazal type 2)
- STX1A (syntaxin 1A)
- STXBP2 (syntaxin binding protein 2)
- TRIM13 (tripartite motif containing 13)
- TRPM3 (transient receptor potential cation channel subfamily M member 3)
- XBP1 (X-box binding protein 1)

Down-regulated or lower (46):
- AAGAB (alpha and gamma adaptin binding protein)
- APP (amyloid beta precursor protein)
- ARFRP1 (ARF related protein 1)
- ARHGEF2 (Rho/Rac guanine nucleotide exchange factor 2)
- BAHCC1 (BAH domain and coiled-coil containing 1)
- BGN (biglycan)
- BSPRY (B-box and SPRY domain containing)
- CAPG (capping actin protein, gelsolin like)
- CEACAM7 (CEA cell adhesion molecule 7)
- CENPC (centromere protein C)
- CHST3 (carbohydrate sulfotransferase 3)
- COL11A2 (collagen type XI alpha 2 chain)
- CRK (CRK proto-oncogene, adaptor protein)
- EML3 (EMAP like 3)
- ENDOU (endonuclease, poly(U) specific)
- ERBIN (erbb2 interacting protein)
- FXYD3 (FXYD domain containing ion transport regulator 3)
- HFE (homeostatic iron regulator)
- HMOX1 (heme oxygenase 1)
- HSPH1 (heat shock protein family H (Hsp110) member 1)
- HTR5A (5-hydroxytryptamine receptor 5A)
- HTT (huntingtin)
- IGFBP1 (insulin like growth factor binding protein 1)
- IL21R (interleukin 21 receptor)
- ITIH4 (inter-alpha-trypsin inhibitor heavy chain 4)
- JAG2 (jagged canonical Notch ligand 2)
- LAMB4 (laminin subunit beta 4)
- LMX1B (LIM homeobox transcription factor 1 beta)
- LRRC14 (leucine rich repeat containing 14)
- NMT1 (N-myristoyltransferase 1)
- NPAT (nuclear protein, coactivator of histone transcription)
- NPM1 (nucleophosmin 1)
- NPM3 (nucleophosmin/nucleoplasmin 3)
- NRG1 (neuregulin 1)
- PIP4K2C (phosphatidylinositol-5-phosphate 4-kinase type 2 gamma)
- PLPP1 (phospholipid phosphatase 1)
- PNMA2 (PNMA family member 2)
- POLD4 (DNA polymerase delta 4, accessory subunit)
- PPAN (peter pan homolog)
- RAB11B (RAB11B, member RAS oncogene family)
- RELB (RELB proto-oncogene, NF-kB subunit)
- RENBP (renin binding protein)
- SHTN1 (shootin 1)
- SLC66A2 (solute carrier family 66 member 2)
- TBC1D1 (TBC1 domain family member 1)
- XRCC4 (X-ray repair cross complementing 4)
